Organism: Homo sapiens
Source: Enrichr library LINCS L1000 Chem Pert
Set type: genes differentially expressed after treatment with a drug or compound
Resource: https://clue.io/

Up-regulated or higher (87):
ABHD2, ACBD3, ACTN1, AGT, ALDH1A2, ANXA5, APOD, APOE, AREG, ARFGEF2, ARMCX3, ATP2A2, BHLHE41, CAMK2N1, CD55, CEACAM6, CHI3L1, CLEC2B, COL1A1, CRISP3, CRISPLD2, CTSZ, CX3CL1, CYP1B1, DAB2,
DARS1, DDIT3, DEPP1, DUSP6, ERAP1, ERBB3, ETV5, F5, FGA, FGB, FGG, FHL2, FOXO1, G0S2, GAGE3, GLRX, GPX2, H2AC6, HGD, HSD17B11, IGFBP1, IL6ST, INPP1, ITGA6, KLF6,
KRT18, LCN2, LEF1, LEPROT, LY96, LYZ, MAN2A1, MAPK13, MARCKSL1, MTA1, MVP, NIBAN1, NNMT, PDGFD, PLCB4, PNMA2, PRAF2, PRAME, RASA1, RBP4, RRS1, SCNN1A, SERPINA1, SLC67A1, SOX9,
SPATA20, SQSTM1, SRC, STK39, SYNGR3, TBC1D4, TCN1, TFF1, TGM2, TPP1, VCL, XIST

Down-regulated or lower (89):
- ADIRF (adipogenesis regulatory factor)
- ANOS1 (anosmin 1)
- ASF1B (anti-silencing function 1B histone chaperone)
- ASPM (assembly factor for spindle microtubules)
- BIRC5 (baculoviral IAP repeat containing 5)
- BRCA1 (BRCA1 DNA repair associated)
- BTG2 (BTG anti-proliferation factor 2)
- BUB3 (BUB3 mitotic checkpoint protein)
- CCNA2 (cyclin A2)
- CCNB2 (cyclin B2)
- CDC20 (cell division cycle 20)
- CDC25B (cell division cycle 25B)
- CDK1 (cyclin dependent kinase 1)
- CDKN3 (cyclin dependent kinase inhibitor 3)
- CENPF (centromere protein F)
- CENPU (centromere protein U)
- CEP55 (centrosomal protein 55)
- CHEK2 (checkpoint kinase 2)
- CKS2 (CDC28 protein kinase regulatory subunit 2)
- COL1A2 (collagen type I alpha 2 chain)
- CSRP2 (cysteine and glycine rich protein 2)
- CSTA (cystatin A)
- DDIT4 (DNA damage inducible transcript 4)
- DEGS1 (delta 4-desaturase, sphingolipid 1)
- DIRAS3 (DIRAS family GTPase 3)
- DTL (denticleless E3 ubiquitin protein ligase adapter)
- EFEMP1 (EGF-like fibulin extracellular matrix protein 1)
- F3 (coagulation factor III, tissue factor)
- FEN1 (flap structure-specific endonuclease 1)
- GINS1 (GINS complex subunit 1)
- GPM6B (glycoprotein M6B)
- GRWD1 (glutamate rich WD repeat containing 1)
- GTSE1 (G2 and S-phase expressed 1)
- H2AX (H2A.X variant histone)
- H2AZ1 (H2A.Z variant histone 1)
- H2AZ2 (H2A.Z variant histone 2)
- H2BC8 (H2B clustered histone 8)
- HELLS (helicase, lymphoid specific)
- HMGB2 (high mobility group box 2)
- HMGCS1 (3-hydroxy-3-methylglutaryl-CoA synthase 1)
- HSPA2 (heat shock protein family A (Hsp70) member 2)
- ID1 (inhibitor of DNA binding 1)
- IDI1 (isopentenyl-diphosphate delta isomerase 1)
- IGFBP7 (insulin like growth factor binding protein 7)
- KIF20A (kinesin family member 20A)
- KIF4A (kinesin family member 4A)
- KPNA2 (karyopherin subunit alpha 2)
- LIG1 (DNA ligase 1)
- LIMCH1 (LIM and calponin homology domains 1)
- LTF (lactotransferrin)
- MAD2L1 (mitotic arrest deficient 2 like 1)
- MCAM (melanoma cell adhesion molecule)
- MCM2 (minichromosome maintenance complex component 2)
- MCM3 (minichromosome maintenance complex component 3)
- MCM5 (minichromosome maintenance complex component 5)
- MELK (maternal embryonic leucine zipper kinase)
- MKI67 (marker of proliferation Ki-67)
- NEK2 (NIMA related kinase 2)
- NFIB (nuclear factor I B)
- NUSAP1 (nucleolar and spindle associated protein 1)
- ODC1 (ornithine decarboxylase 1)
- OIP5 (Opa interacting protein 5)
- PBK (PDZ binding kinase)
- PCLAF (PCNA clamp associated factor)
- PLK1 (polo like kinase 1)
- PNP (purine nucleoside phosphorylase)
- PPP1R3C (protein phosphatase 1 regulatory subunit 3C)
- PRC1 (protein regulator of cytokinesis 1)
- PRDX2 (peroxiredoxin 2)
- PTTG1 (PTTG1 regulator of sister chromatid separation, securin)
- PXMP2 (peroxisomal membrane protein 2)
- RAD51C (RAD51 paralog C)
- RNASEH2A (ribonuclease H2 subunit A)
- RPA1 (replication protein A1)
- RRM2 (ribonucleotide reductase regulatory subunit M2)
- SKP2 (S-phase kinase associated protein 2)
- SLN (sarcolipin)
- SRSF7 (serine and arginine rich splicing factor 7)
- STMN1 (stathmin 1)
- THAP11 (THAP domain containing 11)
- TK1 (thymidine kinase 1)
- TMEM97 (transmembrane protein 97)
- TOP2A (DNA topoisomerase II alpha)
- UBE2C (ubiquitin conjugating enzyme E2 C)
- UBE2S (ubiquitin conjugating enzyme E2 S)
- VDAC1 (voltage dependent anion channel 1)
- WNT5A (Wnt family member 5A)
- ZDHHC6 (zDHHC palmitoyltransferase 6)
- ZWINT (ZW10 interacting kinetochore protein)

Set: LJP007 HEPG2 24H-NVP-BGT226-0.12
